Set: BRD-K59469039_-666_HEPG2_6.0_h_10.0_um
Species: Homo sapiens
Database: Harmonizome dataset LINCS L1000 CMAP Signatures of Differentially Expressed Genes for Small Molecules
Set type: small molecule perturbation
Association: gene-small molecule associations by differential expression of gene following small molecule perturbation
Measurement: gene expression by L1000 assay

Increased expression (109):
- MT1F (metallothionein 1F)
- KLF4 (KLF transcription factor 4)
- DDIT3 (DNA damage inducible transcript 3)
- TSC22D2 (TSC22 domain family member 2)
- MAN2A1 (mannosidase alpha class 2A member 1)
- CCN1 (cellular communication network factor 1)
- PHLDA1 (pleckstrin homology like domain family A member 1)
- NR4A1 (nuclear receptor subfamily 4 group A member 1)
- HBEGF (heparin binding EGF like growth factor)
- PTX3 (pentraxin 3)
- SERPINE1 (serpin family E member 1)
- ISG20 (interferon stimulated exonuclease gene 20)
- IL7R (interleukin 7 receptor)
- LIF (LIF interleukin 6 family cytokine)
- JUND (JunD proto-oncogene, AP-1 transcription factor subunit)
- KLF7 (KLF transcription factor 7)
- LDLR (low density lipoprotein receptor)
- MT1H (metallothionein 1H)
- EGR2 (early growth response 2)
- RFX5 (regulatory factor X5)
- VWF (von Willebrand factor)
- SERPINB1 (serpin family B member 1)
- HES1 (hes family bHLH transcription factor 1)
- EPHA2 (EPH receptor A2)
- JUNB (JunB proto-oncogene, AP-1 transcription factor subunit)
- PHLDA2 (pleckstrin homology like domain family A member 2)
- GABPB1 (GA binding protein transcription factor subunit beta 1)
- MCL1 (MCL1 apoptosis regulator, BCL2 family member)
- MT1G (metallothionein 1G)
- TXNIP (thioredoxin interacting protein)
- ALDH1A3 (aldehyde dehydrogenase 1 family member A3)
- CCL20 (C-C motif chemokine ligand 20)
- ELF3 (E74 like ETS transcription factor 3)
- KDM6B (lysine demethylase 6B)
- CD9 (CD9 molecule)
- TXNRD1 (thioredoxin reductase 1)
- BRD4 (bromodomain containing 4)
- CCN2 (cellular communication network factor 2)
- CLDN4 (claudin 4)
- CPM (carboxypeptidase M)
- ASNS (asparagine synthetase (glutamine-hydrolyzing))
- MT2A (metallothionein 2A)
- TGFA (transforming growth factor alpha)
- FOSL1 (FOS like 1, AP-1 transcription factor subunit)
- UBXN7 (UBX domain protein 7)
- MBNL1 (muscleblind like splicing regulator 1)
- GEM (GTP binding protein overexpressed in skeletal muscle)
- ALB (albumin)
- KLF10 (KLF transcription factor 10)
- NFE2L2 (NFE2 like bZIP transcription factor 2)
- EGR1 (early growth response 1)
- IGFBP1 (insulin like growth factor binding protein 1)
- STK17A (serine/threonine kinase 17a)
- IER2 (immediate early response 2)
- IER3 (immediate early response 3)
- TUFT1 (tuftelin 1)
- MAFF (MAF bZIP transcription factor F)
- SMAD3 (SMAD family member 3)
- CCNG2 (cyclin G2)
- TRIB1 (tribbles pseudokinase 1)
- HAPLN1 (hyaluronan and proteoglycan link protein 1)
- NEDD9 (neural precursor cell expressed, developmentally down-regulated 9)
- MGLL (monoglyceride lipase)
- CORO1C (coronin 1C)
- KLF6 (KLF transcription factor 6)
- RIPK2 (receptor interacting serine/threonine kinase 2)
- 1060P11.3
- PLAT (plasminogen activator, tissue type)
- EGR3 (early growth response 3)
- SINHCAF (SIN3-HDAC complex associated factor)
- ARHGEF2 (Rho/Rac guanine nucleotide exchange factor 2)
- TRIB3 (tribbles pseudokinase 3)
- MAP2K3 (mitogen-activated protein kinase kinase 3)
- DUSP6 (dual specificity phosphatase 6)
- NEDD4L (NEDD4 like E3 ubiquitin protein ligase)
- DDIT4 (DNA damage inducible transcript 4)
- MT1HL1 (metallothionein 1H like 1)
- CHIC2 (cysteine rich hydrophobic domain 2)
- MYC (MYC proto-oncogene, bHLH transcription factor)
- NFIL3 (nuclear factor, interleukin 3 regulated)
- DUSP2 (dual specificity phosphatase 2)
- SLC7A1 (solute carrier family 7 member 1)
- EMP1 (epithelial membrane protein 1)
- HBP1 (HMG-box transcription factor 1)
- FNDC3B (fibronectin type III domain containing 3B)
- CD55 (CD55 molecule (Cromer blood group))
- IGF1R (insulin like growth factor 1 receptor)
- PER1 (period circadian regulator 1)
- KLF9 (KLF transcription factor 9)
- ZFP36 (ZFP36 zinc finger CCCH-type)
- SIK1 (salt inducible kinase 1)
- ATF3 (activating transcription factor 3)
- ZNF451 (zinc finger protein 451)
- SGK1 (serum/glucocorticoid regulated kinase 1)
- MT1X (metallothionein 1X)
- MT1E (metallothionein 1E)
- GADD45B (growth arrest and DNA damage inducible beta)
- RCN1 (reticulocalbin 1)
- JMJD1C (jumonji domain containing 1C)
- AREG (amphiregulin)
- FHL2 (four and a half LIM domains 2)
- KRT18 (keratin 18)
- H2BC4 (H2B clustered histone 4)
- FBP1 (fructose-bisphosphatase 1)
- FOSB (FosB proto-oncogene, AP-1 transcription factor subunit)
- DNMBP (dynamin binding protein)
- MBNL2 (muscleblind like splicing regulator 2)
- EDN1 (endothelin 1)
- SERPINA3 (serpin family A member 3)

Decreased expression (60):
GJA1, PIK3R1, S100A9, GATA3, CDC25A, METTL3, SCGB2A1, CLU, C6orf62, DPYSL3, CETN2, MUC16, FHL1, OLFM1, KIF20A, RRM2, FRZB, CD36, CKB, DPYSL2, MAT2A, FUBP1, LMO3, LUM, ITGAM,
ALOX5, PDZD2, TARDBP, MEIS1, CD14, SERPINF1, SPARCL1, SNN, S100A8, RSRP1, REEP1, MXRA5, CRIP1, DPT, GINS1, SKP2, ANOS1, TAGLN, IQGAP1, CD44, MXRA7, KPNA2, SERPINA1, FCGBP, PARP2,
PCNA, MMP9, MCM10, FASTKD5, CD99, DCN, PNISR, PAPSS2, LTF, COL3A1
